Gene set: STMN1
Organism: Homo sapiens
Source: Harmonizome dataset CM4AI KOLF21J CRISPRi Gene Perturbation Atlas
Set type: gene perturbation
Association: gene-gene perturbation associations by differential expression of gene A following perturbation of gene B
Measurement: gene expression by RNA-seq
stathmin 1. This gene belongs to the stathmin family of genes. It encodes a ubiquitous cytosolic phosphoprotein proposed to function as an intracellular relay integrating regulatory signals of the cellular environment. The encoded protein is involved in the regulation of the microtubule filament system by destabilizing microtubules. It prevents assembly and promotes disassembly of microtubules. Multiple transcript variants encoding different isoforms have been found for this gene. [provided by RefSeq, Feb 2009] (NCBI Entrez Gene Database, 3925)

Increased expression (276):
ASPG, OR2AJ1, LCN15, PROP1, TTLL8, CRIP1, YY2, MUC20, B3GNT9, YPEL4, CLDN14, MS4A15, VN1R2, MFAP5, ACSL5, ANO3, TCAF2, SLC1A7, PLCZ1, RFPL3, PTGER1, PCDH9, PRDM12, BMP5, UNC93A,
SOX1, RNASEL, BTBD16, OTOS, HRG, CACUL1, PLG, GIPC3, CD226, CAMK1G, SGCA, LEP, SLC39A12, LGALS4, SULT6B1, LDHC, MAP2K5, HAND1, KY, PNLDC1, OTOF, ASCL3, ZIC4, OR5P3, MS4A13,
LAPTM5, ABCC9, PGA5, IL1R2, ARHGAP15, SRMS, DNAJC5B, CFHR3, S100G, OR2L2, MSX1, CD79A, OR51B5, TFPI, TLR7, PCDHA7, PVRIG, SPDYE6, PLVAP, SLC5A7, FMR1NB, FGFBP2, IL5RA, WNT16, LRRC56,
UCP3, PAX8, LYVE1, MYPN, TREX2, OLIG3, GCSAM, IMPG2, SOX18, SCG2, OR52H1, ATP6V1G3, PRDM6, XAF1, ANKRD22, UGT2B7, NXPH4, TNNI1, LILRB3, NLRP7, RESP18, C3AR1, ACP4, H3-7, ODF4,
DRD5, CD8B2, LOC124906010, CNTD1, CHRNA6, PEBP4, GARIN6, PAGE4, CDHR5, ODAPH, TIGD3, CCNP, BPIFB3, HOXD1, F2RL2, PKDREJ, CPA2, UTS2B, KCNV1, SLC4A1, SPMAP1, IGIP, ERVV-1, C11orf42, PCDHAC2,
LAMB4, PLA2G5, LOC107986837, PTPN11, SPMIP10, GCGR, SPMIP2, CPNE8-AS1, AMH, TPPP2, DMRT2, XIRP2, PRSS33, FAM240C, DRC5, SH2D1B, COX6A2, BTNL9, CES4A, BIN2, RTN4RL1, H2BC1, FGF16, HHIPL2, GMCL2,
NAA11, ALOX5AP, TBC1D28, PTGDR, CIB3, EIF3CL, CPOX, GPRC5D, GALNT5, ANGPTL3, PHF24, TAS2R40, PADI1, SDSL, SMG1, TMPRSS15, KANK1, PDCD1, CH25H, GRIN1, SLC13A2, BNIP5, CPLANE2, CERKL, EFCAB9,
EHF, OTC, KLHL1, LRRC43, LRRC46, CFAP119, CALHM5, BLID, NGB, LRCOL1, TFAP2A, FNDC1, TFEB, FAM3D, WSCD2, EBF4, FAM162B, FARP1, IFI16, SLC16A14, IGF2BP3, CCNA2, OMD, ZNF546, SLC14A2,
DNAJC16, LOC122455342, PPP2R2C, RPS13, SMARCE1, SBF2, KMT5B, ZGLP1, SPINK5, AWAT1, ZNF717, RNF113A, CEP44, STX19, ZBTB42, TENT4A, USP54, RANBP6, OPN1SW, ART1, CCT6B, RAB7A, CREBRF, ZZZ3, VAMP7,
WDR88, ABCC8, WDCP, ARMH3, FHIP2A, REST, VEPH1, ZFP41, CDKL2, THSD7A, C22orf39, FER1L6, PLAC1, RHCG, HCLS1, MRAP, CCDC196, RANBP3L, TBXA2R, ALKBH8, PCDHA5, NUBP1, EPN3, RGPD4, MRPS31,
ARHGEF10, LOC102723564, EMC1, JAG1, SRF, TEP1, MDK, ARV1, ATP11A, CYTH3, MAP7D3, PRSS23, GLI4, EHMT2, SHTN1, CCDC86, SLC39A13, CALCOCO1, HLF, ASIC1, GRM1, DSCAM, MEF2B, ARHGEF12, CMPK1,
SUMO4

Decreased expression (109):
STMN1, TMEM81, ACTL6B, PDE2A, SMUG1, CCDC13, LDB3, A4GALT, WDR81, METRNL, SCRG1, AQP1, ASAH2, REEP4, CCNB3, PCDHGA12, HES4, SIX6, OR2A12, CLIP4, STRIT1, XPNPEP2, C11orf87, ALPK2, SH2D7,
FCGBP, ACTR3C, DDTL, INSM1, REP15, NACAD, OR4D1, DUSP2, ITPRID1, SEMA7A, VN1R1, PAQR6, ZFYVE26, GLB1L3, COL12A1, NRG2, LPIN3, SAP25, OLFML1, WNT5A, CSRNP3, SCGB2B2, GHRHR, GABRA2, MRPS18B,
KASH5, PF4, POLD1, RC3H1, USP15, SNX2, EI24, ZCCHC9, HEXIM2, NFKBID, DHX37, ZNG1B, ALDH16A1, CLPB, COG4, ZNF17, PLEKHA6, UBR4, PAQR8, DPCD, SERP2, ATP8A2, HS6ST2, SLCO4A1, ZNF157,
TUBA8, HBEGF, B3GALT6, RGPD5, THPO, CRYAB, PCDHA11, JHY, GTPBP1, PTCD2, DYNC1I1, SOX10, C1orf74, ZBTB47, GPC3, DNAJC19, PSMG2, SLC26A8, B2M, TM2D2, SNRPG, RNF5, NOL8, IK, ZMAT4,
ZNF410, REX1BD, ZNF461, ACSL1, DUS4L, ABLIM2, CIC, TUT1, CCDC125
